# GBP7

Organism: Homo sapiens
Source: Harmonizome dataset LINCS L1000 CMAP CRISPR Knockout Consensus Signatures
Set type: gene perturbation
Association: gene-gene associations by differential expression of gene A following perturbation of gene B
Measurement: gene expression by L1000 assay

guanylate binding protein 7 (NCBI Entrez Gene Database, 388646)

Increased expression (250):
NPTX2, XIC, NSG1, SPON1, SST, NVL, ID3, MUC16, BLTP2, LAPTM4B, LYPD1, HMGCS1, NID1, LYZ, CCNB1, EEF1A2, S100P, NELL2, TGFBI, TADA2A, IGFBP2, SPON2, STK10, GBP2, CXCL9,
GBP1, YTHDF1, PLAT, GGH, RGS4, CNIH4, KLF10, RNF167, CD40, ALB, ANXA6, DLK1, PEG3, C1QB, PDGFRA, AKR7A2, FGL2, RNASET2, TCTA, TFRC, ASGR2, EFHD2, ARID4A, SCAND1, SDF2L1,
SHC1, PLK1, DDX11, SLC39A8, EXT1, PLXNC1, TEAD4, PDZD2, VDAC1, FASN, TCF21, TRIB2, CAMK2N1, POLE2, MEIS1, PLK2, SNX7, PPDPF, TOMM20, MSLN, THY1, COLEC11, SCG5, CPVL, TXNDC9,
COPS7A, PIR, ID1, KLK8, C7, ADGRG6, PALLD, RBM34, TBX2, ADGRG2, CXCR4, PQBP1, KRAS, FCGR2A, THBS1, FKBP1B, APEH, FXYD6, JCHAIN, ENOPH1, SLC35F2, MAOB, ROBO1, BPHL, NLGN4X,
COL11A1, NXT1, F2RL1, NXN, CALD1, NEFH, TMEM106C, PPT1, EDN3, FABP1, BST2, NRBP1, TIMP1, IER5, CCDC47, BAMBI, C1QA, KPNA2, DPYD, SLC25A6, TMEM100, GREB1, DGKZ, IL32, QPRT,
TDO2, TMSB15A, RRM2, ADAP2, LOXL2, KRT8, FDPS, RPIA, PHLDA1, IRAK1, LMO2, APOB, PON2, LAPTM5, SPRY4, ABLIM1, FBXO21, RHOC, AP2M1, SHROOM2, SMAD3, RBM3, IFRD2, MARCKS, ARRB2,
KLK10, OSTM1, TWF1, AURKB, CSRP1, PPBP, FLNA, SRM, COL10A1, C1orf54, APOA1, TOR3A, PCSK6, VAMP8, SNAI2, ABCG2, IL20RA, CDH1, SERPINA5, RNASE6, TAGLN2, AP1M2, SV2A, CCK, ZYX,
MEN1, LY6H, PEA15, CD320, CBR3, CDC42, IDO1, DHRS2, DEGS1, SLC20A1, EIF5A, PLLP, TFAP2A, IL6R, DKK4, AMD1, ESR1, RGCC, ACP5, ITIH2, GCHFR, CLEC2B, ACTN1, CPE, FBL,
CHST1, F2R, NNMT, PIEZO1, PRDX4, VCAM1, CENPF, PUDP, CAPZB, STOML2, SERPINF1, CD44, EPYC, SERPINB9, H1-2, LINC00623, CGA, PITPNC1, FZD5, DNM1L, ST6GAL1, TPM4, AHCY, ALDH4A1, SPARCL1,
HTRA1, HCRT, ERGIC3, FOXF2, IKZF1, CCNB2, NKX2-2, IARS2, TIMM17B, FZD10, FRZB, ATG3, THOC7, PRKACB, GINS1, FOXM1, NPIPB3, INAVA, GPRC5A, PCSK1N, SH2B3, PDIA3, RAP2A, SERPINB6, MSMO1

Decreased expression (249):
KRT15 CRYAB RPS4Y1 LTF CTSZ DSP TPD52L1 CYP1B1 AZGP1 MMP7 POSTN TCN1 TSPYL5 SCD5 AUTS2 G0S2 NIBAN1 SFRP1 ADIPOQ KRT14 TGFBR3 PLIN1 ZDHHC11 RFC5 EIF1AY
PTP4A3 UAP1 SNAPC1 CFD ZNF281 PGGHG JMJD1C STK39 GRB14 ENPP2 CD9 ACSL1 LPXN DHDDS BTG1 SEC62 VEGFC UCHL1 TSPO GEM GABRP MGP MALL OPHN1 RARRES1
GRIA2 CXCL12 NAMPT SRC IGFBP6 FOXC1 CRIP1 FMO2 CA12 NR3C1 BACH2 SYNE3 ACKR1 ZSCAN18 MYB DIPK1A KDM5D NOTCH3 ELANE APOLD1 AZU1 MYO6 DKK1 GLUD1 ZBTB16
PAX5 PCDH9 CXCL2 DIXDC1 GALNT12 AKR1C3 MYBPC1 SLIT2 TTN FAM171A1 ANPEP TNFAIP8 RSRC2 TBC1D31 TGIF1 SETBP1 MTUS1 PDE4DIP NTRK2 SORBS2 COX6A1 PCNA RIDA DCLRE1C SLC19A2
TFF3 DPP8 CYP2B6 IL6 PTPRK SVIL ZBTB35 RCAN1 HSPB7 CPA3 FHL1 HLA-DQA1 STK38L TYMS INSR BBS1 FBXW7 RELN RPL35 H2BC5 PPL FER ZBTB18 YES1 HSD17B4
AHCYL1 PLCB1 TPSAB1 MED22 ARHGAP32 CHD7 FOSL2 EREG DDX21 LRRFIP1 ALDH2 DNMBP PITX3 PSMB3 CTSG KRT7 TPBG CCP110 FEM1C HAS2 SFTPB KRT19 ARAP1 HBP1 GALNT7
PIP BCL2A1 STC1 DNAJC10 FNDC3B MAN2A1 CMAHP FRS2 EMP1 ZNF107 TFF1 RBPMS KRT5 RETREG1 TNC PRAME PIK3R1 PSD3 KRT16 ARID4B GABPA ANGPTL4 BAZ2B GADD45G TMEM47
GAPDH PIKFYVE APOD FZD7 FGB TAF7 YBX1 ABHD17B PPP1R1A ALDH3B1 PNISR LBH TP63 NOP53 NKX2-1 PILRB IFI44L FBXO34 TARP RPP38 TMOD3 ADRB2 EIF4G1 ADAMTS5 IGFBP5
STC2 KCNJ15 AGTPBP1 F7 PKP4 GPR183 PTER SPIB ELN ALDH6A1 CDK2AP1 CLIP1 SRPX NEK9 TRIO JUP TAOK3 SETX DRC9 IQCK AKAP8 TOB2 SERPINB2 RTN3 ZNF532
SPOP RASA4 TESMIN HDDC2 UXT DEPTOR GABARAPL1 SYNE1 ROPN1B ELF5 STK26 LEPR CLEC3B PPP4R3A CXCL3 SAMD9 MCTP2 PSMD5 ADH1B ATP8B4 CCN3 ST18 NT5E SLC16A7

Link: https://ncbi.nlm.nih.gov/gene/388646
